# Stereotactic Radiotherapy Tumor Lung GSE162945 1

Organism: Homo sapiens
Source: Enrichr library RNAseq Automatic GEO Signatures Human
Set type: genes differentially expressed between conditions of a GEO RNA-seq study

Up-regulated or higher (250):
SDHC, ZNHIT3, SSR2, MORN2, SKA2, WDR54, S100A2, SMYD3, SFR1, RFC2, SNRPD1, TSLIG1, INSIG1, BOLA3, COA1, TEN1, RMND1, EEF1E1, SVBP, CFAP68, UBE2T, GEMIN2, VCF2, LSM8, CDKN3,
CENPW, PHF5A, TMEM97, POLR3K, ZNHIT1, MAD2L1, MRPL46, SEC11A, INO80C, HAUS1, CENPM, POLR2H, MRTO4, WDR76, MCUR1, MRPL52, HILPDA, GTF2H5, COQ5, COMMD4, SMIM7, CENPA, THG1L, MED19, CLMB,
SDHAF1, PRPF38A, DIABLO, RPS3AP6, TXN2, SVIP, PFDN4, MIS18A, RPL36A-HNRNPH2, PRXL2A, DYNLT2B, RP3-461F17.3, GLRX3, PTTG1, FAAP20, SPC24, STMP1, MED28, PARD6A, MRPS17, TMEM126B, ZFAND2A, TMEM128, RP11-864N7.2, IFT22,
PCLAF, RPL39L, CMC2, RABIF, ANAPC15, BIRC5, HSD11B1L, EBP, GET1, MTRNR2L8, NT5C3B, ZBED11, ATP5MJ, WFDC3, MED18, NIT2, COA8, COA4, RPP21, HMGB2, NARF, METTL9, TRAPPC5, CCNB1IP1, LSM6,
RFC4, RTKN2, MPST, MRPL3, CHEK1, MTHFS, LSM2, CHCHD5, CNIH4, MTRNR2L1, ZDHHC4, TM2D1, SMIM26, RAD51C, AC245100.1, DYNC2LI1, MRPS15, FAM177A1, CKS1B, IFT25, NUDCD2, TNFSF12-TNFSF13, GINS2, LYRM4, CEMP1,
NXT1, ANAPC16, LSM5, LGALS2, FBL, HDDC3, NUDT1, CKLF, CSF2, ECE2, RP11-437B10.1, RNASEH2A, HIKESHI, DPH5, IMMP1L, BID, SS18L2, PPIE, ISY1, PRND, MRPS14, SMAGP, SMIM12, COX7B, ZNF576,
MRPS11, USE1, LYRM1, DNAJC17, TIPIN, PAM16, MIX23, MCTS1, PPA1, TLCD1, MMAB, TMEM18, SEC22A, MPLKIP, MAP3K13, IAH1, BCAS4, TBC1D7, MALSU1, MRPS23, DDIT3, UQCC3, PXMP2, SSBP1, NSMCE2,
RP5-864K19.6, EIF4EBP1, ALYREF, PSMG3, SMUG1, CINP, RPL9, MRPS18C, CCNB2, PECR, HES4, TRNAU1AP, SLC25A26, RHNO1, NDUFB5, MTRNR2L11, CHCHD6, CFAP36, ZNF277, IMMP2L, PIGH, HAUS8, COA6, MZT2A, MRPS33,
CENPS, FAM162A, DPY30, ARMC10, NDUFS4, CARHSP1, PPIL3, LSM3, PPIH, POP4, CHCHD7, DCTN6, ERG28, EXOSC1, DTYMK, RPP30, UMPS, EEF1A1P6, RAC3, ACBD6, TMEM191A, ACAT2, PIGP, METTL5, ANKRD54,
RPA3, MRPS12, ALKBH2, PTRHD1, MED30, TPRKB, CFDP1, PEX7, RP11-408P14.1, SPA17, PSMD9, ARV1, ELP6, KIF9, POLR2F, MRPL48, SERF1A, PSMG4, PIMREG, SCNM1, CDKN2D, IFT20, BUB1B, SDHAF4, ZNF688

Down-regulated or lower (250):
ABCC1, ABCD1, ABL1, AC255361.1, ACE, ADA2, ADAMTSL2, ADCY7, ADD1, AF011889.5, AGPAT3, AGRN, ANGEL1, ANKRD52, APBB1IP, ARHGAP1, ARHGAP23, ARHGAP35, ARHGEF40, ATN1, ATP13A1, ATP2A2, ATXN2L, BGN, BICD2,
BRPF3, C4A, CACNA1H, CALCOCO1, CAMTA2, CARNS1, CD163, CD4, CDKN1A, CEP170B, CHKB-CPT1B, CICP14, CLCN7, CLPTM1, CMIP, CNOT3, CNTNAP1, CNTNAP4, COG1, COL4A5, COLQ, CRAMP1, CSF1, CUL7, CYP26B1,
DCHS1, DCTN1, DNM1, DOK3, DUSP8P5, DVL3, DYSF, ECE1, ECM1, EDA2R, ELMO2, EMILIN2, ESYT1, FBRS, FBRSL1, FKBP15, FLII, GAL3ST4, GANAB, GAS7, GBF1, GGN, GLG1, GNS, GPR107,
GYS1, HECTD3, HERC5, HK3, IGLV5-52, IGSF21, INPPL1, IRAG1, ISM1, ITGAM, KDM5C, KLHL29, KPNA1, LHFPL2, LPAR5, LRP1, LRSAM1, LTBP2, LTBP3, LYNX1, MAP1A, MAP1S, MAST2, MBD1, MBD6,
MCM3AP, MED12, MED25, MEF2A, MEF2D, MEGF8, MINK1, MMP19, MMP2, MN1, MNT, MOB3A, MRTFA, MTCL2, MYO1E, NACC2, NCKAP5L, NCSTN, NDST1, NFAM1, NFIX, NLGN2, NOMO1, NOTCH3, NPIPA1,
NPIPB4, NR2F2, NRROS, NUAK1, NUMA1, NXF1, OAS2, P2RY1, PACS1, PCDHB8, PCDHGA2, PCDHGA9, PCDHGB7, PDE4A, PDGFB, PI15, PI4K2A, PIK3R1, PIP5K1C, PKD1P6, PLBD2, PLCB2, PLEC, PLEKHM2, PLXNA1,
PML, POLH, POLR2A, PPP1R9B, PRKACA, PRR12, PRRC2A, PRRC2B, PRUNE2, PTGFRN, PTGS1, PTPN1, PTPN23, PXN, RAB11FIP5, RAB3IL1, RAPGEF1, RBM19, RERE, RIPOR1, RNF123, RP11-274B21.2, RP3-382I10.7, RPTOR, RTL5,
RXRA, SAMD4B, SCAF1, SEL1L, SELENON, SESN2, SETD1A, SETD1B, SF1, SIDT2, SIRPA, SLC36A1, SLC9A1, SLC9A8, SMAP2, SMCR8, SNED1, SNX19, SPATA18, SSC5D, STARD8, STAT1, STAT5A, STIM1, SUFU,
SYNGAP1, SYVN1, TBC1D13, TBKBP1, TECPR2, TIMP2, TLN1, TMEM121B, TMEM127, TMEM131, TMEM214, TMT1A, TNFAIP2, TP53INP1, TPP1, TRAM2, TRANK1, TRAPPC9, TRERF1, TRIM62, TRIM8, TSC2, TSHZ1, TSHZ3, TTYH3,
TXNIP, UBA1, USP19, VAC14, VAMP1, VAT1L, VWCE, WASHC2A, WDR81, WIZ, XPC, ZBTB4, ZFP41, ZFYVE1, ZKSCAN8, ZMAT3, ZMIZ1, ZNF142, ZNF275, ZNF385A, ZNF618, ZNF79, ZNF865, ZYX, ZZEF1

Study: GSE162945
